# CUEDC1

Organism: Homo sapiens
Source: Harmonizome dataset LINCS L1000 CMAP CRISPR Knockout Consensus Signatures
Set type: gene perturbation
Association: gene-gene associations by differential expression of gene A following perturbation of gene B
Measurement: gene expression by L1000 assay

CUE domain containing 1.  (NCBI Entrez Gene Database, 404093)

Increased expression (250):
PDIA3, RAD23B, DNAJA3, ANXA6, DCXR, RPA3, PLPBP, CXCL12, BIRC5, U2AF1, ERLIN2, PRMT1, LMNB1, BEX1, TMEM14A, METRN, LGALS13, PRKACB, BMP4, ASH2L, NUCKS1, C7, POLE2, GGH, PCP4,
PLK1, OIP5, CDC42, GSTA1, CPVL, COMMD8, TMEM38B, DLGAP5, PRIM1, PAN2, RLIG1, ABHD10, ADH1C, HADHA, CRABP1, GINS2, RCN2, CPS1, ARID4A, TIA1, NUP37, SOX11, SUB1, PBX1, GATM,
GTPBP8, PAH, ITGAE, KIF20A, HSD17B6, CCNA2, FABP1, COPS4, PRKD3, SKIC8, ASCL1, DPYSL3, LSM1, ASF1B, UBE2N, NPR3, CAND1, NUDT21, CDK1, CDH3, GINS1, MOCS2, MS4A1, DUT, TMX1,
APOA1, AIMP1, COMMD10, ESD, DUSP2, ALCAM, MPO, FKBP10, CD200, PRDX2, SLC5A6, CHEK2, AKR7A3, NCAPH, ATF1, TMEM50B, NRGN, MAD2L1, TARP, RMI1, AURKB, SULT1B1, HMMR, SPTSSA, ATRAID,
SPC25, IFRD2, PXMP2, PDLIM3, GPM6A, POLR2I, TRMT5, CCDC47, VBP1, NES, NTS, ACAT2, RXYLT1, HPF1, GAMT, FAM216A, DNASE1L3, IKBKE, MSL1, NUSAP1, LEPR, KYAT3, IFT52, NEIL3, THYN1,
GANAB, EIF4EBP1, HAT1, CDC20, PARPBP, CDC7, PPA2, LBR, RANBP1, NEK2, CCNF, GSTA4, FSD1, RPRD1A, LANCL1, PSRC1, MAT2B, TXNDC9, FXYD6, HPD, RHOBTB3, GEMIN2, CBR4, AOX1, IMPA2,
INSIG1, NR2F1, FMO3, UGT2B15, PCSK1, MRPL20, EPAS1, SERBP1, DNAJC7, SPINK2, TFPI, DHFR, AKAP7, CCNB2, LSM6, DEK, NMU, SEC23A, COQ2, SRP72, TMT1A, DDHD2, CTNNAL1, VDAC3, BCL11A,
PLP1, RFC5, HAUS4, COL4A3, HMGN2, SRP9, ADGRE1, OLFM1, AGT, PIMREG, PTTG1, CRBN, USP14, CEP70, DLEU1, ALDH6A1, KLHL23, PCYOX1L, ASF1A, TAF15, EIF4E, ICMT, ACOX2, PAX6, TMEM106C,
HBB, COLEC11, SLC26A2, GNAL, CBFB, IQGAP2, TMEM106B, CLU, RPL26L1, FBXO5, DMAC2L, SNX7, CST3, MANF, EXOSC9, SRSF3, TCEAL2, KLRB1, TSPAN6, LCP1, CD52, ELOVL6, PLN, ADI1, GLB1,
RNF138, CAPZB, RIDA, SDF2L1, RNASEH2A, KRCC1, TIPRL, B3GNT1, PEG3, SLC35A5, SET, RFC2, NHERF1, NCAPG2, ETFB, PTPRZ1, GTF2H5, LSM2, TXNL4A, ACTR6, DCK, PLEKHF2, AKR7A2, MRPS27, PPP3CB

Decreased expression (250):
MX1, HSPA1A, KRT14, CHAC1, IFI27, PERP, S100A11, CDKN1A, TNFSF10, PLAAT3, KLK10, KLK11, HSPA2, MVP, KRT17, TRIM29, IFIT1, AQP3, MGLL, GAS6, LAMC2, RGCC, OAS3, RELB, HMOX1,
IER5, EMP1, TFPI2, IFI6, IRF7, C3, MET, TGFA, APOD, IFI44L, TM4SF1, DNAJB2, UCP2, TACSTD2, COL15A1, SFN, GADD45A, BHLHE41, KRT23, AKR1C2, SPON2, AKR1C1, PLK2, FRMD4B, KRT7,
PDZK1IP1, ITGB4, STC2, GPRC5A, FN1, DEFB1, AHNAK2, KRT6A, RBM47, DSP, LAMB3, IPO13, ISG15, NT5E, MAST4, IFIT3, AKR1C3, RSAD2, KRT5, CD55, ZMAT3, YBX3, MX2, SPRED2, ALOX5,
AREG, LCN2, CEBPB, GPNMB, SCGB1D2, TAP1, MMP7, PLXNA1, HERC6, TXLNA, RRAD, PARP12, OAS2, PMEPA1, ASNS, TUFT1, ACSL1, PICALM, SCGB2A2, ASS1, DDX21, DUSP5, KLK6, DOCK9, CXCL5,
SPATS2L, LAMA3, TIPARP, IGF2R, SGK1, EPCAM, CX3CR1, CPM, SERPINB2, HSPA6, SQSTM1, ANXA1, MXRA5, ABCG1, CXCL8, SLC6A14, EPHA2, STC1, UBE2L6, AMIGO2, BEX4, CTSK, IRF9, SLC31A2, ADAMTS1,
JUP, SMARCA2, HIP1R, CARMIL1, JAG1, EGFL6, H2BC5, ISG20, IL6R, ITGA3, RRAGA, SLPI, INPP4B, SIK1, TYMP, PI3, SPINT2, NEU1, MYRF, CCDC86, G0S2, SH3BP4, SERPINA1, KRT16, OAS1,
KRT6B, LYPD3, PXN, AKR1B1, INHBA, GAB2, RGS2, BIK, PPP1R15A, TRIP6, NCOR2, CFB, DEPP1, NPC1, SLC2A6, PHLDA2, DUSP7, MINK1, APOL1, KIAA0930, CRYAB, CCNG2, IFI44, INAVA, RNF19B,
OSBPL3, LAMP3, KLHL24, SLC20A1, KRT15, UPK1B, PKD1P1, MYC, KIF13B, N4BP1, PKP1, CRISP3, LAD1, CTSD, JAK1, SERPING1, GALC, SAMD9, PLXNB2, CD37, SNAI2, ZBED2, PLAU, TACC2, MAP7D1,
STX3, GCNT3, SCPEP1, MICAL1, DDAH1, NIBAN1, CCN2, ECM1, TNFRSF10B, INHBB, FKBP9, MAF, S100A9, AGAP1, AMDHD2, MYO10, LIMK2, NPAS2, PPL, SASH1, SAT1, CMAHP, TRIM22, KANK1, PLXND1,
TPPP3, RAB9A, IFIH1, KLF4, AMOTL2, COLEC12, ADAM10, RND3, CYB5R1, TMEM140, PLEC, SMURF1, KLHL21, GDF15, TXNRD1, BCL2L1, SUSD6, ELF3, LTBP2, KLF5, SLC7A1, FCGR2A, CLTB, RAMP1, EPS8L2

Link: https://ncbi.nlm.nih.gov/gene/404093
